# CRCGN008_HEPG2_24H:B06

Organism: Homo sapiens
Source: Harmonizome dataset Carcinogenome Chemical Perturbation Carcinogenicity Signatures
Set type: small molecule perturbation
Association: gene-small molecule perturbation associations by differential expression of gene following small molecule perturbation
Measurement: gene expression by L1000 assay

DMSO perturbation at 24 h in HEPG2 (Carcinogenome)

Increased expression (43):
HERC6, ST3GAL5, STK10, PLS1, GSTZ1, PPARG, SSBP2, CEBPZ, PRKCH, FPGS, OAS2, PRR15L, PAF1, CHN1, IFIT1, CHEK2, IKBKE, HERC5, PLSCR3, ISG15, TBC1D9B, KIF20A, IFI44L, TBP, DCUN1D4,
JADE2, TNIP1, NBPF3, OAS3, OASL, GADD45A, DSN1, SLC2A8, TOR1A, RNF130, ADAR, SCRN1, ESYT1, USP18, RSRC2, KLF2, USP11, SSR2

Decreased expression (58):
- LDHD (lactate dehydrogenase D)
- PCNA (proliferating cell nuclear antigen)
- CCNB2 (cyclin B2)
- HAT1 (histone acetyltransferase 1)
- PECR (peroxisomal trans-2-enoyl-CoA reductase)
- CDC20 (cell division cycle 20)
- ZNF586 (zinc finger protein 586)
- TRIB3 (tribbles pseudokinase 3)
- NGRN (neugrin, neurite outgrowth associated)
- SLC35F2 (solute carrier family 35 member F2)
- CD320 (CD320 molecule)
- DHRS7 (dehydrogenase/reductase 7)
- DUSP11 (dual specificity phosphatase 11)
- PKIG (cAMP-dependent protein kinase inhibitor gamma)
- FASTKD5 (FASTK mitochondrial RNA regulator 5)
- TCTN1 (tectonic family member 1)
- CCNB1 (cyclin B1)
- CENPB (centromere protein B)
- KCNJ9 (potassium inwardly rectifying channel subfamily J member 9)
- ACAA1 (acetyl-CoA acyltransferase 1)
- DSTN (destrin, actin depolymerizing factor)
- SNX11 (sorting nexin 11)
- CASP7 (caspase 7)
- CDS2 (CDP-diacylglycerol synthase 2)
- SRGN (serglycin)
- SLC22A5 (solute carrier family 22 member 5)
- BCL2A1 (BCL2 related protein A1)
- HIGD1A (HIG1 hypoxia inducible domain family member 1A)
- RBCK1 (RANBP2-type and C3HC4-type zinc finger containing 1)
- MAVS (mitochondrial antiviral signaling protein)
- TASP1 (taspase 1)
- OLA1 (Obg like ATPase 1)
- COQ8B (coenzyme Q8B)
- OXA1L (OXA1L mitochondrial inner membrane insertase)
- NSFL1C (NSFL1 cofactor)
- NPHS1 (NPHS1 adhesion molecule, nephrin)
- LRRC36 (leucine rich repeat containing 36)
- TGM3 (transglutaminase 3)
- CCP110 (centriolar coiled-coil protein 110)
- TRMT61B (tRNA methyltransferase 61B)
- CCT6A (chaperonin containing TCP1 subunit 6A)
- RASSF2 (Ras association domain family member 2)
- CCR9 (C-C motif chemokine receptor 9)
- AQP8 (aquaporin 8)
- SLC25A12 (solute carrier family 25 member 12)
- MADCAM1 (mucosal vascular addressin cell adhesion molecule 1)
- PAX1 (paired box 1)
- CR2 (complement C3d receptor 2)
- PHAF1 (phagophore assembly factor 1)
- RFPL2 (ret finger protein like 2)
- NEUROD2 (neuronal differentiation 2)
- ZNF423 (zinc finger protein 423)
- PKD1 (polycystin 1, transient receptor potential channel interacting)
- PLD2 (phospholipase D2)
- CCNH (cyclin H)
- IL36R (interleukin 36 receptor)
- MKKS (MKKS centrosomal shuttling protein)
- CLIC5 (CLIC family member 5)
